harmol-1750
Homo sapiens, Harmonizome dataset CMAP Signatures of Differentially Expressed Genes for Small Molecules

Set type: small molecule perturbation
Association: gene-small molecule associations by differential expression of gene following small molecule perturbation
Measurement: gene expression by microarray

Increased expression (98):
- AKAP7 (A-kinase anchoring protein 7)
- APOLD1 (apolipoprotein L domain containing 1)
- ATG10 (autophagy related 10)
- ATP10A (ATPase phospholipid transporting 10A (putative))
- ATP2B1 (ATPase plasma membrane Ca2+ transporting 1)
- ATR (ATR checkpoint kinase)
- BCAN (brevican)
- BRIP1 (BRCA1 interacting DNA helicase 1)
- CACNG4 (calcium voltage-gated channel auxiliary subunit gamma 4)
- CALM3 (calmodulin 3)
- CCL23 (C-C motif chemokine ligand 23)
- CDC25A (cell division cycle 25A)
- CDK2 (cyclin dependent kinase 2)
- CDK6 (cyclin dependent kinase 6)
- CETN1 (centrin 1)
- CHAF1B (chromatin assembly factor 1 subunit B)
- CLK1 (CDC like kinase 1)
- CNNM2 (cyclin and CBS domain divalent metal cation transport mediator 2)
- CNP (2',3'-cyclic nucleotide 3' phosphodiesterase)
- CTRB2 (chymotrypsinogen B2)
- CYP4A11 (cytochrome P450 family 4 subfamily A member 11)
- DDR1 (discoidin domain receptor tyrosine kinase 1)
- DECR2 (2,4-dienoyl-CoA reductase 2)
- DHRS3 (dehydrogenase/reductase 3)
- DMAC2 (distal membrane arm assembly component 2)
- DNAJC8 (DnaJ heat shock protein family (Hsp40) member C8)
- DUS2 (dihydrouridine synthase 2)
- EPB41L2 (erythrocyte membrane protein band 4.1 like 2)
- EPN2 (epsin 2)
- EXOSC2 (exosome component 2)
- FANCA (FA complementation group A)
- FASTK (Fas activated serine/threonine kinase)
- FEM1C (fem-1 homolog C)
- FGD1 (FYVE, RhoGEF and PH domain containing 1)
- FSCN3 (fascin actin-bundling protein 3)
- GGA2 (golgi associated, gamma adaptin ear containing, ARF binding protein 2)
- GINS3 (GINS complex subunit 3)
- GNB3 (G protein subunit beta 3)
- HFE (homeostatic iron regulator)
- HLA-DOA (major histocompatibility complex, class II, DO alpha)
- HNRNPU (heterogeneous nuclear ribonucleoprotein U)
- HSF2 (heat shock transcription factor 2)
- IFIT2 (interferon induced protein with tetratricopeptide repeats 2)
- IL1RAP (interleukin 1 receptor accessory protein)
- IPO5 (importin 5)
- ITGA10 (integrin subunit alpha 10)
- ITGB5 (integrin subunit beta 5)
- KLHL12 (kelch like family member 12)
- KNTC1 (kinetochore associated 1)
- KRT32 (keratin 32)
- KRT6B (keratin 6B)
- LGALS8 (galectin 8)
- LPAR3 (lysophosphatidic acid receptor 3)
- MAML3 (mastermind like transcriptional coactivator 3)
- MAPRE2 (microtubule associated protein RP/EB family member 2)
- MBNL1 (muscleblind like splicing regulator 1)
- METAP2 (methionyl aminopeptidase 2)
- MNS1 (meiosis specific nuclear structural 1)
- MST1 (macrophage stimulating 1)
- NCAM1 (neural cell adhesion molecule 1)
- NCAPH (non-SMC condensin I complex subunit H)
- NEMP1 (nuclear envelope integral membrane protein 1)
- NR3C1 (nuclear receptor subfamily 3 group C member 1)
- NSD3 (nuclear receptor binding SET domain protein 3)
- PARD3 (par-3 family cell polarity regulator)
- PCOTH (prostate and testis expressed opposite C1QTNF9B and MIPEP)
- PIGV (phosphatidylinositol glycan anchor biosynthesis class V)
- PIK3R3 (phosphoinositide-3-kinase regulatory subunit 3)
- PKP4 (plakophilin 4)
- PRDM11 (PR/SET domain 11)
- PSG9 (pregnancy specific beta-1-glycoprotein 9)
- PTK2 (protein tyrosine kinase 2)
- RAB11B (RAB11B, member RAS oncogene family)
- RARA (retinoic acid receptor alpha)
- RCAN1 (regulator of calcineurin 1)
- RECK (reversion inducing cysteine rich protein with kazal motifs)
- RHOT2 (ras homolog family member T2)
- RPS2 (ribosomal protein S2)
- RRP1B (ribosomal RNA processing 1B)
- SBF1 (SET binding factor 1)
- SEC31B (SEC31 homolog B, COPII component)
- SERPINI2 (serpin family I member 2)
- SKIC8 (SKI8 subunit of superkiller complex)
- SLC26A10P (solute carrier family 26 member 10, pseudogene)
- SLC2A3 (solute carrier family 2 member 3)
- SMARCA5 (SNF2 related chromatin remodeling ATPase 5)
- SMG1 (SMG1 nonsense mediated mRNA decay associated PI3K related kinase)
- SPIDR (scaffold protein involved in DNA repair)
- SRD5A1 (steroid 5 alpha-reductase 1)
- TAF1B (TATA-box binding protein associated factor, RNA polymerase I subunit B)
- TCTN1 (tectonic family member 1)
- TMED1 (transmembrane p24 trafficking protein 1)
- TMPRSS5 (transmembrane serine protease 5)
- UBE2O (ubiquitin conjugating enzyme E2 O)
- USP34 (ubiquitin specific peptidase 34)
- ZMIZ2 (zinc finger MIZ-type containing 2)
- ZMYND8 (zinc finger MYND-type containing 8)
- ZNF589 (zinc finger protein 589)

Decreased expression (99):
- ABHD11 (abhydrolase domain containing 11)
- ACP6 (acid phosphatase 6, lysophosphatidic)
- ADAP2 (ArfGAP with dual PH domains 2)
- APOBR (apolipoprotein B receptor)
- ASAP1-IT1 (ASAP1 intronic transcript 1)
- AVEN (apoptosis and caspase activation inhibitor)
- BATF3 (basic leucine zipper ATF-like transcription factor 3)
- BTK (Bruton tyrosine kinase)
- CAMTA2 (calmodulin binding transcription activator 2)
- CEBPA (CCAAT enhancer binding protein alpha)
- CEBPE (CCAAT enhancer binding protein epsilon)
- CHMP1A (charged multivesicular body protein 1A)
- CHRNA2 (cholinergic receptor nicotinic alpha 2 subunit)
- CISH (cytokine inducible SH2 containing protein)
- COQ3 (coenzyme Q3, methyltransferase)
- CRTAP (cartilage associated protein)
- DYRK4 (dual specificity tyrosine phosphorylation regulated kinase 4)
- EDC4 (enhancer of mRNA decapping 4)
- EMD (emerin)
- FAM50B (family with sequence similarity 50 member B)
- FCHO1 (FCH and mu domain containing endocytic adaptor 1)
- FMNL1 (formin like 1)
- FTSJ3 (FtsJ RNA 2'-O-methyltransferase 3)
- FURIN (furin, paired basic amino acid cleaving enzyme)
- GCNT1 (glucosaminyl (N-acetyl) transferase 1)
- GPN2 (GPN-loop GTPase 2)
- GPR27 (G protein-coupled receptor 27)
- H1-10 (H1.10 linker histone)
- HGSNAT (heparan-alpha-glucosaminide N-acetyltransferase)
- HSPA5 (heat shock protein family A (Hsp70) member 5)
- HSPBP1 (HSPA (Hsp70) binding protein 1)
- IFI30 (IFI30 lysosomal thiol reductase)
- IL24 (interleukin 24)
- ILK (integrin linked kinase)
- INO80D (INO80 complex subunit D)
- IRF2 (interferon regulatory factor 2)
- IRF7 (interferon regulatory factor 7)
- ISG15 (ISG15 ubiquitin like modifier)
- KPNA4 (karyopherin subunit alpha 4)
- LRIG2 (leucine rich repeats and immunoglobulin like domains 2)
- LSP1 (lymphocyte specific protein 1)
- MAFB (MAF bZIP transcription factor B)
- MINDY1 (MINDY lysine 48 deubiquitinase 1)
- MINDY3 (MINDY lysine 48 deubiquitinase 3)
- MRM1 (mitochondrial rRNA methyltransferase 1)
- MSRB1 (methionine sulfoxide reductase B1)
- MT1E (metallothionein 1E)
- MT1H (metallothionein 1H)
- MT1HL1 (metallothionein 1H like 1)
- MT1X (metallothionein 1X)
- MT2A (metallothionein 2A)
- MTG1 (mitochondrial ribosome associated GTPase 1)
- MTHFS (methenyltetrahydrofolate synthetase)
- MYBBP1A (MYB binding protein 1a)
- NECAB3 (N-terminal EF-hand calcium binding protein 3)
- NHEJ1 (non-homologous end joining factor 1)
- NME6 (NME/NM23 nucleoside diphosphate kinase 6)
- NQO2 (N-ribosyldihydronicotinamide:quinone dehydrogenase 2)
- PCTP (phosphatidylcholine transfer protein)
- PIP4K2C (phosphatidylinositol-5-phosphate 4-kinase type 2 gamma)
- PLA2G12A (phospholipase A2 group XIIA)
- PLIN3 (perilipin 3)
- PNKP (polynucleotide kinase 3'-phosphatase)
- PNPLA6 (patatin like domain 6, lysophospholipase)
- POGLUT1 (protein O-glucosyltransferase 1)
- PRR14L (proline rich 14 like)
- PTPN4 (protein tyrosine phosphatase non-receptor type 4)
- QDPR (quinoid dihydropteridine reductase)
- RABEPK (Rab9 effector protein with kelch motifs)
- RCC1L (RCC1 like)
- RNF19B (ring finger protein 19B)
- RPS6KB1 (ribosomal protein S6 kinase B1)
- S100A8 (S100 calcium binding protein A8)
- S100P (S100 calcium binding protein P)
- SAC3D1 (SAC3 domain containing 1)
- SCMH1 (Scm polycomb group protein homolog 1)
- SETD1B (SET domain containing 1B, histone lysine methyltransferase)
- SIRT6 (sirtuin 6)
- SLC30A1 (solute carrier family 30 member 1)
- SLC36A1 (solute carrier family 36 member 1)
- SLC7A7 (solute carrier family 7 member 7)
- SNX6 (sorting nexin 6)
- STN1 (STN1 subunit of CST complex)
- TAP1 (transporter 1, ATP binding cassette subfamily B member)
- TGFBRAP1 (transforming growth factor beta receptor associated protein 1)
- TGS1 (trimethylguanosine synthase 1)
- TOE1 (target of EGR1, exonuclease)
- TOMM22 (translocase of outer mitochondrial membrane 22)
- TRIM5 (tripartite motif containing 5)
- TSEN34 (tRNA splicing endonuclease subunit 34)
- UBE2M (ubiquitin conjugating enzyme E2 M)
- UBP1 (upstream binding protein 1)
- UBXN8 (UBX domain protein 8)
- UROS (uroporphyrinogen III synthase)
- XPOT (exportin for tRNA)
- YIF1A (Yip1 interacting factor homolog A, membrane trafficking protein)
- ZDHHC24 (zDHHC palmitoyltransferase 24)
- ZNF211 (zinc finger protein 211)
- ZPR1 (ZPR1 zinc finger)
